# CPC006 SW948 6H-sildenafil citrate-160.0

Organism: Homo sapiens
Source: Enrichr library LINCS L1000 Chem Pert
Set type: genes differentially expressed after treatment with a drug or compound
Resource: https://clue.io/

Up-regulated or higher (32):
- ADA (adenosine deaminase)
- APMAP (adipocyte plasma membrane associated protein)
- BBIP1 (BBSome interacting protein 1)
- BMP15 (bone morphogenetic protein 15)
- BTD (biotinidase)
- CBLL1 (Cbl proto-oncogene like 1)
- CLCNKB (chloride voltage-gated channel Kb)
- COL4A3 (collagen type IV alpha 3 chain)
- DECR2 (2,4-dienoyl-CoA reductase 2)
- DUSP6 (dual specificity phosphatase 6)
- EPS15 (epidermal growth factor receptor pathway substrate 15)
- GRK6 (G protein-coupled receptor kinase 6)
- GTPBP8 (GTP binding protein 8)
- HTR5A (5-hydroxytryptamine receptor 5A)
- ID4 (inhibitor of DNA binding 4)
- IL13RA1 (interleukin 13 receptor subunit alpha 1)
- INTS9 (integrator complex subunit 9)
- KDM4A (lysine demethylase 4A)
- LGALS8 (galectin 8)
- NEU2 (neuraminidase 2)
- NPAS2 (neuronal PAS domain protein 2)
- NPRL3 (NPR3 like, GATOR1 complex subunit)
- NR0B2 (nuclear receptor subfamily 0 group B member 2)
- PATJ (PATJ crumbs cell polarity complex component)
- POLR2I (RNA polymerase II subunit I)
- PPFIBP2 (PPFIB scaffold protein 2)
- PPIA (peptidylprolyl isomerase A)
- PRPF4 (pre-mRNA splicing tri-snRNP complex factor PRPF4)
- SMARCC1 (SWI/SNF related BAF chromatin remodeling complex subunit C1)
- SYNRG (synergin gamma)
- TAF1D (TATA-box binding protein associated factor, RNA polymerase I subunit D)
- TANC2 (tetratricopeptide repeat, ankyrin repeat and coiled-coil containing 2)

Down-regulated or lower (43):
CIB2 EHMT1 ESRRA ARHGAP25 BLNK ABCF1 NR2C2 TSEN2 B4GALT1 RETREG2 BLOC1S1 AP3S2 DEPDC5 CCR3 IKBKE BMP2K ATXN7L1 AMZ2 AQP1 DOCK2 HESX1 ITGB3BP CPNE6 CHI3L1 ADRB2
ADM AK2 CPNE3 GOLGB1 CASKIN2 GOLPH3L CCL18 ATP2B1 CALM1 CACNB1 FUT9 ADGRB3 PAK6 CCL5 GTSE1 ERBB3 BEND5 HAS1
